Organism: Mus musculus
Source: Enrichr library RNAseq Automatic GEO Signatures Mouse
Set type: genes differentially expressed between conditions of a GEO RNA-seq study

Up-regulated or higher (250):
Gm11841 Polr2a Xntrpc Pla2g4f Ttll3 Btg2 Inhca Qpctl Hdc 9430069I07Rik Kdm4d Prr18 Krt222 Clcc1 Zbtb34 Septin1 B430305J03Rik RP23-74O12.7 Arhgap26 Sh2d4b Gm8707 Mroh2a Dnhd1 Tek Taf9
Gramd1c Creb3l4 Yjefn3 Amd-ps3 Tmprss7 Ovgp1 Gm29797 Gm45038 Tas1r3 B3gnt6 Dyrk4 Morc2b Gm12573 Col20a1 Eaf2 Cimip5 Msh5 Kcnk13 Rsph10b Dhfr Katnip Has1 Sbspon Amn Fmr1nb
Rasgef1c Asb17 Gm10780 G6pc2 Lars2 Caprin2 Mzb1 Pnp2 Slc22a13 Mylk3 Ccnl2 Saxo4 Gm7168 Impg2 Tekt2 Fermt3 Plk-ps1 Myo1a Xkrx Gm2310 Gm10570 Lag3 Rps13-ps1 Plekhg6 Rhbdl1
Star Atxn1 Tmc4 Gm6139 Gm5738 Aoc2 Pgam2 Cep55 Mical2 Mospd4 Gm43028 Slc8a3 A3galt2 E030030I06Rik Spdef Agbl3 Pycard Pex6 D130007C19Rik RP23-402O17.1 H2-DMa Gm1123 Sec31b Riiad1 Ephx3
Htra4 Cyp2d26 Esyt3 Baat Lman1l Galr2 Kif17 Mpp4 Cfap70 Nat8f4 Vwce Frmd7 Taf13 Gm5466 Gm17132 Aoc3 Ribc1 4933407L21Rik Tas1r2 Asb11 Hexim1 Msantd1 Sapcd1 Cuzd1 Mfsd2b
Ampd1 Tmem236 Tssk4 Gm20683 Zfp541 BC016579 Ctss Ppp1r42 Csrnp2 Apold1 Btbd16 Scgb2a2 Rhag Atp2a1 Cd101 Slc23a1 Cirbp 9430025C20Rik Itga10 Nr5a1 Parvg Sftpb 1700029H14Rik Pcyox1 Ankrd2
Fpr2 Ybx1 Noxred1 Dnai7 Ccdc169 Slc3a1 Tex51 Ghsr Cdk5r1 Slit1 Rbm15 Ctsk Sin3b Slc22a13b Slc15a2 Reg2 Prph2 Ca15 Gp1ba Ncf1 Cct6b Mttp Nek10 Lrtm3 Naaladl1
Gm42927 Tagln3 Fgd4 Tasl Fgf17 GM21750 GM15662 Dlx3 Ager 6330549D23Rik Stpg4 Cckar Cdkl3 Itga2b Fxyd4 GM17555 Il18bp Pkd1l3 Lair1 Gm12896 Ankrd68 Abcg4 Gm20493 Eci1 Uvssa
Dqx1 Nup210l Synpo2l Gm14441 D6Ertd527e Evpl Slc68a2 Ldlrad1 Spag5 Daam2 Casq1 Aldh8a1 Hdac1 Celf3 Pigs Ca14 F5 Amt Gm42785 Gm9710 Prkcz2 Necab3 Adgrf4 Serpinc1 Hhipl2
Slc17a8 Taf12 Prkcg Tshr Cyp2c55 Mss51 Poln Gm37515 Rho Tob1 Ccdc200 Ccdc154 Jam3 Slc17a9 Gm12895 Rnf223 Gpr160 Apol6 RP23-453P1.2 Trim72 Gm17709 Mrnip Ifnab Ccdc141 Exoc4

Down-regulated or lower (250):
Smad2, Zfp746, Tiam2, Sgk1, Prpf38b, Phlda1, Cdkn2b, Dctn4, Zfp1, Ints15, Fhl2, Ppan, Taf1a, Rcl1, Trmt61a, Efnb1, Armc5, Patl1, Cdca7, Spry2, Bdnf, Coa7, Rrs1, Zrsr2, RP23-328F3.4,
Rsrc2, Hyal2, Nr2c2ap, Nr2f2, Dusp6, Zfp91, Opa3, Ctcf, Rnf8, Herpud1, Sco2, Sack1h, Mapk6, Foxg1, Mettl14, Gnl3, Hmgxb4, Smarcd1, Ttc33, Ankle2, Atf1, Yeats4, Dusp1, Zfat, Dffb,
Pprc1, Jund, Larp4, Zfp12, Isg20l2, Rpf1, Atxn7l2, Btg1, Pthlh, Cdc42ep1, Zbed6, Arf6, Hgh1, Rab14, Filip1l, Tsc22d1, Trmt5, Ptpn2, Vps37c, Cpsf7, Siah1a, Ncoa6, Il1r1, Plcl2, Dtx4,
Klf2, Zfp319, Ccl2, Rev1, Arfgap1, Sec24b, Pmepa1, Trib2, Yju2, Rnf144b, Polr3d, Snapc2, Nr4a1, Zfp68, Naa12, Taf5l, H1f0, Pwwp2b, Ankrd1, Gas1, Rmp24, Fnbp4, Prps1l3, Gtf3c5, Ndst3,
9130008F23Rik, Marcks, Ddit4, Sox13, Aqp5, Pcbp1, Mfhas1, Orai1, P2ry2, Armc6, Nbn, Foxf2, Rhob, Klhl9, Thbd, Mlst8, Prmt2ip, Zxdb, Hnrnpdl, Zfp282, Rgs16, Src, Epc1, Ripk1, Btbd3,
Mcl1, Champ1, Rab9, Srsf3, Cep135, Efna4, Cdk20, Nck1, Tyw3, Dicer1, Clcf1, Fastkd2, Rnf139, Scaf8, Cwc22, Lratd2, Bnc1, Ammecr1l, Obi1, Zfand2b, Pax9, Trim47, Fancf, Rab11fip2, Otud4,
Wtap, N4bp2l2, Phldb2, Bbs12, Trim59, Naa16, Zfp628, Usp30, Rbm12, Plekho1, Prune1, Naa15, Ccdc102a, Ddx3x, Per2, Klf3, Trp53bp1, Osr1, Kat6a, Unk, Trim46, Zfp592, Pigc, Prmt6, Gm28036,
Irf2bpl, Iws1, Zfp27, Inhba, Zfp518a, Ahr, Cebpb, Mynn, Tab1, Has2, Cacul1, F3, Tbc1d25, Zfp90, Kti12, Trim27, Saysd1, Ppp4r3a, BC048403, Slc38a2, Tent4a, Wdr59, Ppp2r2a, Zzz3, Nr3c1,
Phlda3, Ccn1, Polr2m, Kat5, Zfp637, Klf6, Dnajc27, Epc2, Tmem185b, Det1, Csnk1g3, Ier3, Ccn2, Tbc1d17, Fhip2a, Pde4b, Zfp787, Pim3, Ier2, Adm2, Bhlhe41, Sp3, Trim33, Arl4c, Tada1,
Prickle1, Nrg1, Sox4, Lrrc8a, Fiz1, Tdg, Arv1, Sp1, Spin1, Cd300lb, Kif20b, Foxp1, Bend3, Zbtb12, Map2k7, Smarcad1, Socs5, Ddx31, Ankmy2, Slc29a2, Zfp606, Nedd9, Srsf4, Fem1b, Thap11

Set: Cancer Associated Fibroblasts Triptolide GSE74490 1
Study: GSE74490
